Organism: Mus musculus
Source: Enrichr library RNAseq Automatic GEO Signatures Mouse
Set type: genes differentially expressed between conditions of a GEO RNA-seq study

Up-regulated or higher (250):
Stk10, Serpinb10, Lars2, Naip2, Havcr2, Smpdl3a, Gpr141, Apoe, Lpin1, S1pr5, Ptprj, Rgs1, Prkcd, Fyn, Rhoa, Gm15500, Nr1d2, Slc25a5, Zeb2, Nadk, Asah1, Il2rb, Capn2, Itm2c, Ccl9,
Klf4, Tgm2, Myl6, Ilrun, Calm1, Klrd1, Lyz2, Itga4, Rpl26, Skil, Casp3, Thbd, Grk3, Tmsb4x, Cst3, Nab1, H2-K1, Saxo6, Sh2d1b1, Myo1f, Nr4a1, Tlr13, Ddx3y, Ppia, H3f3b,
Acot9, Selenof, Cyria, Cybb, Tnfrsf1b, Sod1, Flna, Spata13, Treml4, Nxpe4, Cx3cr1, Rps3a1, Klhl5, Septin7, Dse, Eif3e, Bcl2, Plod3, Tm9sf3, Rps4x, Nabp1, Slk, Gzma, Prf1, Cd83,
Elmo2, Plin2, Csf1r, Itgax, Rap1a, Clec4a1, Itgb2, Ccl4, Klra13-ps, Tgfbr1, Vps37b, Hsp90aa1, Adgre4, Hck, Ceacam1, Capza2, Ehd4, Hgf, Skint3, Gsap, Psap, Fcgr4, Asph, Gvin2, L1cam,
Sgk1, Itgb5, Ppp1cb, Sat1, Sh3bgrl, Dusp5, Spn, Cd36, Scarb1, Arhgef10l, Spry2, Naip5, Rps23-ps1, Padi2, Cytip, Hsp90b1, Rap1gap2, Ifngr1, ADSS, Ctss, Tlr7, Pot1b, Plek, Ctsb, Rassf4, Hfe,
Naip6, Efhd2, AC182748.2, GM15662, Klrk1, Ace, Vopp1, Galnt1, Lair1, Epsti1, Septin9, Tln1, Ptpro, Atp1b3, Calm2, Etf1, Abcc5, Ccl3, Eif4a-ps4, Abhd12, Eno3, Ccr2, Osgin2, Prdx1, Sik1,
Clec4a3, Cfh, Rpl7, Rpl13, Zfyve9, Atp1a1, Glud1, Myo1g, Csgalnact2, Ciao2a, Pld4, Ccr3, Ugcg, Ctnna1, Magt1, Samsn1, Gfpt1, Smc6, Dusp16, Tpp2, Lrp1, Plxnb2, Krt80, Canx, Slc12a2,
Ldlrad3, Cnbp, Pim1, Sytl3, Il10ra, Klre1, Hip1, Rp2, Zfand5, Osbpl3, Cdc42bpb, Rps23, Rps6, Ncr1, Gngt2, Hspa5, Ccl5, Hpgd, Plac8, Insig1, Cmpk1, Rpl9, Klrc2, Hnrnpf, Stom,
M6pr, Ifrd1, Eif4a1, Cd300c2, Ssr3, Calr, Ahnak, Cyth3, Tasl2, Ptp4a2, Hspa8, Ywhaz, Id2, Bcl2a1d, Eps8, Lrrfip1, Dek, Tmx3, Agpat4, Sirpa, Cd9, Tra2b, Slc8b1, Tiam2, Rps11,
Itgav, Arpc2, Degs1, Actg1, Rap1b, Arl4c, Cyp4f16, Prkch, Ccdc88a, Pdha1, S100a4, Tubb6, Klf10, Lpar6, Smarca5, Actr3, Ddx3x, Grk5, Tpm4, Pfkp, Adgre1, Itgb1, B4galt5, Sowahc

Down-regulated or lower (250):
Parp1, Ankrd33b, Oasl2, Arid5a, Zfp831, Tbc1d10c, Mxd1, Siglecg, Spib, Ipcef1, Ciita, Slfn8, Jaml, Rasgrp3, Cbx7, Gga2, Kctd12, Fcrl1, Blk, H2-Ob, Myo1e, Cd84, Sbk1, Gimap3, Dennd5b,
Chst3, Tnfaip2, Zyx, Cd37, Socs3, Apobec3, Dmxl1, Ifi206, Dmxl2, St3gal6, Ly6d, Il1b, Srrm2, Fam169b, Med13, Pram1, Ighd, Pik3c2b, Dhrs9, Ifi209, Fchsd2, GM21897, Zdhhc18, Lilra6, Snn,
Ms4a1, Zfp36, Susd1, Lyst, Syk, Atg16l2, Ripor2, Ndst1, Slc25a37, Kmt2d, Ablim1, Fpr1, Tmem154, S100a8, Eif2ak3, Gm37515, 4930523C07Rik, Trim7, Gda, Arid1a, Cnn3, Cd300lf, Snx29, Ralgps2, Il4ra,
Cmah, Treml6, Rhoh, Igf1r, Cd74, Itpr2, Cd22, Trim34a, Dck, Cebpd, Ighm, Ccr1, Mctp2, Lpgat1, Mmp8, Txndc16, Oas2, Rcsd1, H2-Q10, Gpd1l, Chd2, Zfp36l1, Snx8, Mndal, Rabgap1l,
S100a11, Ppp1r3b, Ip6k1, Serpinb1a, Bptf, Slc40a1, H2-Eb1, Ebf1, C5ar2, Fcmr, Tsc22d3, Actn1, Strbp, Padi4, Il21r, Cd79b, Trim30d, Rassf2, Txnip, Nlrp3, Tctn1, Tmem131l, Pxk, Hmgb1-ps8, Dgka,
Clec4d, Sh2d3c, Ogt, Pigb, Zfp318, Kmt2a, Csf3r, Cd101, Picalm, Pirb, Atp6v0a1, Gm20696, Mef2c, Rasgrp4, H2-Ab1, Trim12a, Sorl1, Fbxl5, Brwd1, Slc2a3, Acap1, Wdr1, Adam19, Ppp1r10, Il1rn,
Zbtb18, Slc7a11, Ep300, Cxcr5, B3gnt5, Scd1, Mmp9, Macf1, Treml2, Arhgef18, Il7r, Fgl2, Clec7a, Pgap1, Nopchap1, Mideas, Fcer2a, Prkd2, Gsn, Gimap6, H2-T24, Mpzl3, Tspoap1, Slfn5, Ptafr,
St6gal1, Cxcr2, Myadm, Bank1, Sbno2, Trim30a, Akap13, H2-Aa, Mtus1, Cdc25b, Nlrp12, Trim30b, Smim14, Smap2, Etnk1, Cd38, Pi16, Bach2, AI467606, Dusp1, Marcksl1, Foxp1, Oas3, Baz2b, H2-DMb2,
Bst1, Samd9l, Sell, Cacna1i, BC094916, Pbx1, Bcl11a, Hvcn1, Cd19, Antxr2, Ccr7, Slfn4, Rsad2, Rnf144a, Ifitm1, Cd55, Igkc, Nudt4, Cr2, Ifi213, Trpm2, Cd33, Siglece, Zfp652, Tgfbi,
Dennd3, Slfn1, Iglc3, Lrrk2, Aff3, Gad1-ps, Blnk, Adam8, Ash1l, Entpd1, Icosl, Zbtb37, Wdfy4, Pax5, H2bc6, Map4k2, Hdc, Cd79a, Xpo6, Btla, Trp53i11, Il1r2, Helz2, Iqsec1, Tnrc6b

Gene set: Integrative View Landscapes Hematopoiesis GSE143261 1
Study: GSE143261
